BRD-K91836367_-666_HEPG2_6.0_h_10.0_um
Homo sapiens, Harmonizome dataset LINCS L1000 CMAP Signatures of Differentially Expressed Genes for Small Molecules

Set type: small molecule perturbation
Association: gene-small molecule associations by differential expression of gene following small molecule perturbation
Measurement: gene expression by L1000 assay

Increased expression (51):
KLHL9, NR1H2, CAST, CYRIA, REEP1, LRRC17, TRIB2, PEX11A, OAT, SCGB2A1, CDS1, RGCC, MYO1B, JCHAIN, TRIM2, IGKC, ZSCAN31, MSN, COL5A2, NEB, SST, CD200, IGFBP5, FUT1, BID,
ADA2, CA2, CRABP2, H2BC8, UBQLN2, PRKAR2B, SFRP4, LRRC15, TFAP2B, WARS1, SC5D, FDFT1, 1060P11.3, SVIL, NPTX2, EIF5A, SCGB1D2, WLS, BEX4, VTCN1, EGF, CTBP2, CILP, NLGN4X, MEF2C,
HOXB2

Decreased expression (42):
ABCC3, ACSL5, ADAMTS1, AKR1C1, AKR1C2, AKR1C3, ALOX5AP, AMDHD2, CA12, CCDC85B, CHPT1, CLU, CSK, CTTN, CXCL13, CXCL8, DAB2, DDX3Y, ECI2, EIF1AY, ENO2, F5, FABP5, GRIA2, HPGD,
IGFBP4, IL6R, LAMC1, MET, MGLL, MSRB2, MTCL1, MYCBP, NEDD9, NNMT, PCOLCE2, PEBP1, RAD51C, TESC, TLR4, TRAK1, UBE2E1
